BRD-A50774520_-666_HA1E_6.0_h_10.0_um
Homo sapiens, Harmonizome dataset LINCS L1000 CMAP Signatures of Differentially Expressed Genes for Small Molecules

Set type: small molecule perturbation
Association: gene-small molecule associations by differential expression of gene following small molecule perturbation
Measurement: gene expression by L1000 assay

Increased expression (86):
HSP90AB1, PTX3, FN1, EIF5, CRABP2, ATP2B1, IL7R, HSPA5, DNAJB6, SLC7A5, MTA1, WARS1, HLA-DQB1, DDIT4, BAG3, RYBP, KCNJ2, XBP1, CEMIP, DIPK1A, TPD52, SLC75A1, DUSP6, DDIT3, KLK6,
PHLDA1, MYO1B, HSPD1, CD52, GALNT6, ATF4, MMP1, SLC12A2, PDGFA, VEGFA, MTHFD2, HMOX1, XPOT, AZIN1, HSPH1, MYO10, TXNRD1, PRNP, TRIB3, HSPA8, COL9A3, ETS1, PRKACB, FUT8, HSPA1A,
CEBPB, SLC7A11, GMFG, IKZF1, KIF14, COL9A2, HSP90B1, DNAJB1, PPARD, IFRD1, FOXD1, HSPA6, TSC22D3, HERPUD1, EVI2A, 1060P11.3, SARS1, CEBPG, CDKN1A, CA2, SPP1, RAPGEF5, ARHGEF2, NETO2, ASNS,
COL6A2, PRR7, EVI2B, SH3BP5, C6orf62, MICALL1, CHAC1, CSF3R, PCK2, PKD1P1, WNT5B

Decreased expression (74):
ACTA2, ARID5B, AURKA, C3, CBR1, CBR3, CCL2, CD24, CFLAR, CNN1, COL14A1, COL4A5, CXADR, CYCS, CYFIP2, CYP4B1, EBP, EGF, EPHA3, ESR1, FBLN1, FKBP14, FUCA1, GALNT2, GSTM3,
HOPX, HOXA5, HPGD, ICAM1, ID1, ID2, IDH2, IFIT1, IGF1, IGFBP5, IQGAP2, ISG15, KRT13, KRT7, LMO2, MATN2, MEIS1, MEIS2, MTMR1, NFKBIA, NPR3, NT5DC2, PACSIN3, PALLD, PBX1,
PDLIM3, PEBP1, PGM1, PODXL, PRKCH, PTGDS, RRAGD, SDC2, SFRP1, SFRP4, SIK1, SOD2, SORD, SOX4, STOM, TACSTD2, TCF4, TCIM, TGM2, TTC3, UPK1B, YTHDF1, ZBTB20, ZNF185
